Organism: Homo sapiens
Source: Harmonizome dataset NIBR DRUG-seq U2OS MoA Box Gene Expression Profiles
Set type: drug perturbation
Association: gene-drug perturbation associations by differential expression of gene following drug perturbation
Measurement: gene expression by RNA-seq

Increased expression (19):
MYL6, RPL18A, LGALS1, UBC, RPS28, CHCHD5, RPL18, C12orf57, LSM7, OAZ1, MRPL12, COX8A, KRT81, RPS5, URGCP-MRPS24, SNU13, BOP1, PPM1G, PTRHD1

Decreased expression (20):
- RNF149 (ring finger protein 149)
- SSBP1 (single stranded DNA binding protein 1)
- TLCD5 (TLC domain containing 5)
- RPL22 (ribosomal protein L22)
- ASAP1 (ArfGAP with SH3 domain, ankyrin repeat and PH domain 1)
- KLF10 (KLF transcription factor 10)
- RAB2A (RAB2A, member RAS oncogene family)
- CCNL1 (cyclin L1)
- METTL21A (methyltransferase 21A, HSPA lysine)
- ATP5PB (ATP synthase peripheral stalk-membrane subunit b)
- GGT1 (gamma-glutamyltransferase 1)
- MRPL15 (mitochondrial ribosomal protein L15)
- RAB9A (RAB9A, member RAS oncogene family)
- DDX5 (DEAD-box helicase 5)
- SOD2 (superoxide dismutase 2)
- SRSF2 (serine and arginine rich splicing factor 2)
- MRPL50 (mitochondrial ribosomal protein L50)
- MCUB (mitochondrial calcium uniporter dominant negative subunit beta)
- KPNA4 (karyopherin subunit alpha 4)
- ANXA10 (annexin A10)

Set: AC-95-TK81_0.01uM
Dose=0.01uM, Climbazole, Cyp Enzyme Inducers;Antifungal targeting CYP3A4 (Novartis, 37907)
Link: https://pubchem.ncbi.nlm.nih.gov/compound/37907
